# EMC10

Organism: Homo sapiens
Source: CM4AI KOLF21J CRISPRi Gene Perturbation Atlas, Harmonizome

Up-regulated genes (244):
ABCC11 ADRB1 AFG1L AIRE AJM1 AKAP13 ALDH1L1 ALDH6A1 ANKRD11 ANLN ATOH7 AVL9 BBS5 BTBD19 BTN3A3 C1orf232 C1QTNF9B C9orf72 CA9 CAPN9 CAPRIN1 CATSPERZ CCDC152 CD68 CDH4
CER1 CHRD CHRM1 CLCN1 CLDN15 CLEC16A CLIP4 CNKSR2 CNTN6 COL4A1 COL4A2 COLEC10 COPS4 CORO2A CRYGN CTNNB1 CYP1A1 CYP2C19 DAPP1 DARS1 DDX20 DEDD2 DEUP1 DMRTC1 DNAH10
DNAI7 DNAJC21 DOK2 DPPA3 DRP2 DYDC1 DYRK3 ENDOU ENDOV EOLA1 EPHA5 EPHB3 ERFE EXOC8 FAM156A FAM180A FBXL22 FBXL4 FETUB FGF17 FIMP1 FKBP1B FOXA2 FOXG1 FRRS1L
FSTL4 FUT3 FUT5 FZD1 GAD1 GALR3 GBX1 GDF9 GET4 GGT6 GIP GJA3 GPR34 GPR62 GPSM1 GYPB HAPSTR2 HBA2 HDIP1 HES3 HNF1A HPS6 HRAS HROB HTR1E
HTR7 IAH1 IPCEF1 IRF8 IRX1 ISLR2 JPH4 JSRP1 KCNE4 KCNIP3 KCNJ1 KCNJ11 KCNN4 KCNV1 KDM4C KIF12 KISS1 KLK5 KLKB1 KRT3 KRT80 LCT LIPJ LPAR5 LRRC10B
LRRC49 LRRC63 LTC4S LY6L LYL1 MAGEB3 MEIG1 MMACHC MMP12 MOG MRPS28 MS4A12 MUSTN1 MYBPHL MYOG MYPN NEK10 NEMF NGEF NINJ2 NLRP1 NMBR NPIPA3 NR1H4 NTRK1
NUTM2B OC90 OLFML2A OOSP1 OR10A2 OR14A2 OR56A4 OSTN P2RX1 P2RX2 PADI4 PANO1 PAPLN PAX3 PCBP4 PCDHB11 PCDHGA4 PDZD9 PFKFB2 PHC3 PLA2G4D PLAAT3 PLCXD3 PLEKHG7 POLR3K
PRG2 PRKAA1 PRR22 PSORS1C2 PTGDR PTGS1 RAB40AL RC3H2 RHOJ RLBP1 RNF222 ROR2 S100A1 SAMD14 SCGB1A1 SCML4 SCN10A SCNN1B SCNN1G SERINC4 SERPINB3 SHISA8 SLAIN2 SLC22A4 SLC26A4
SLC2A7 SLC38A8 SLC6A13 SLCO2B1 SMCO3 SMIM17 SPATA12 SPIRE1 SPMAP1 SPTBN5 SREBF1 SRL ST8SIA1 STX11 SYCP1 SYNPR TCF21 TEX12 TEX52 TFEC THEM4 THSD1 TMC2 TMEM156 TMEM171
TMEM221 TMEM225B TMEM45B TMEM52B TMPRSS7 TSLIG2 TSSK1B TTC9B TXK UCN UGT3A2 UNC13C UNC93A VIT WDR44 ZBTB12 ZC2HC1A ZC3H13 ZNF541
